Organism: Homo sapiens
Source: Harmonizome dataset Tahoe Therapeutics Tahoe 100M Perturbation Atlas
Set type: drug perturbation
Association: gene-drug perturbation associations by differential expression of gene following drug perturbation
Measurement: gene expression by RNA-seq

Increased expression (100):
LCN2, SLC12A2, INTS6, LYZ, FTH1, DNAJC15, PKM, PLSCR2, CYP3A5, FOS, GCLC, STS, FAT1, SLC2A1, ITGA6, SYNE2, ARHGAP26, B2M, TSC22D1, SEPTIN9, CHST11, N4BP2L2, GAPDH, MYH9, P4HB,
PRKCA, HCN1, TMC5, RUNX1, LOC112694756, VEGFA, EPHB2, ANXA2, AFF1, EIF4G3, RNF43, TRERF1, ABHD2, EZR, ANXA4, MSI2, ZSWIM6, SIPA1L2, MGAT5, FNDC3B, ENO1, ABCC3, TSHZ2, FOSB, TXNIP,
SPTBN1, TRIO, APLP2, MCL1, IFI27, PHLDA1, DSCAML1, IL20RA, HLA-A, SRRM2, PDZD8, TTC39B, ASH1L, EGR1, TMEM45B, PLA2G2A, KDM4C, ERRFI1, HSPH1, UBR2, ZNRF3, PDIA3, RBCK1, PLEKHA5, KRT18,
EIF4G1, SFTPA2, NCOR2, AGAP1, BRD2, HSP90AA1, LRCH1, HIVEP2, CMIP, MAP2K6, ABCA1, HSP90AB1, ARIH1, APP, DIP2B, CEMIP2, CHST15, MAP3K5, IMMP2L, DST, PRRC2B, NRDC, SPTAN1, NEDD9, LRP5

Decreased expression (100):
TPT1, MACC1, MYO1E, VCL, PARP14, SP100, STAT1, SPATA13, ZMYND8, NCKAP5, ARL6IP1, NPEPPS, PAN3, ARHGAP5, NAALADL2, ERBIN, MBNL2, PATJ, EPSTI1, PLSCR1, TJP1, KLF6, RIGI, LOC102724023, ETV6,
MPHOSPH8, DIAPH3, HSPA5, ZNF292, TOP2A, TNFRSF21, MUC20, WSB1, AREG, TMEM62, KLF5, SPATS2L, EIF1, MKI67, PLAUR, FMN1, BRCA2, PARP4, H1-0, RBM39, AKAP13, JUN, TACSTD2, STK24, AP3B1,
CPEB4, GCC2, EPS8, C6orf132, CENPF, MON2, XAF1, MECOM, MINDY2, ANKHD1, SCAPER, NF1, ANKRD10, ST14, MX2, FNIP1, NUCKS1, SDCBP2, XDH, RAD51B, TM4SF1, RAB11FIP1, PTMA, RAD21, USP54,
ELF3, SLC20A2, SAMD4A, LMAN1, NT5C3A, KIF13B, APOL6, FZR1, HSP90B1, OCLN, IFIH1, RABGAP1L, RBBP6, SLC7A1, YTHDC1, FNDC3A, MBD5, UGCG, THOC2, SMC4, MAL2, ELOF1, LLGL2, FOXO3, ARFGEF2

Gene set: Amsacrine_COLO 205
Amsacrine perturbation in COLO 205 cell line (Tahoe Therapeutics)
